Organism: Mus musculus
Source: Enrichr library Disease Perturbations from GEO
Set type: genes differentially expressed in disease samples or models against controls
Resource: http://www.ncbi.nlm.nih.gov/geo/

Up-regulated or higher (276):
1110020A21Rik, 1700017G19Rik, 1700018L02Rik, 1700020N01Rik, 1700022A21Rik, 1700060J05Rik, 1700084F23Rik, 1700111N16Rik, 1810058N15Rik, 1810062G17Rik, 2010007E15Rik, 2310034O05Rik, 2900005J15Rik, 3110005L24Rik, 4833418N02Rik, 4921513I08Rik, 4930448N21Rik, 4930509E16Rik, 4930542C12Rik, 4930549C15Rik, 4930568G15Rik, 4930571B16Rik, 4930578I06Rik, 4930592C13Rik, 4933424G06Rik,
4933427E11Rik, 4933430I17Rik, 4933438K21Rik, 4933440J02Rik, 6720407P12Rik, 6720418B01Rik, 6720475J19Rik, 9030622M22Rik, 9130410C08Rik, 9430082L08Rik, A130004G11Rik, A630057N01Rik, A930007D18Rik, AA914427, Aadacl4fm5, Abcc1, Acr, Actl11, Adcy4, AF067061, Ago2, AI661453, Alas2, Aldob, Alyreffm10,
Anxa8, Arhgap45, Asgr1, Atf3, Atp6v1c2, AU014678, AU019157, AU022746, B4galt4, Barx1, BB211804, Bcl3, Bhmt, C530005A16Rik, Ca5a, Cabcoco1, Camk1g, Card14, Catspere2, Cbl, Ccdc183, Ccr6, Cct8l1, Cel, Cfap161,
Chst7, Chtf18, Ciart, Clip2, Clmb, Ccr4, Cntfr, Col6a5, Comp, Creg2, Crhbp, Crlf1, Crybb1, Cts3, Cyp2d10, D3Ertd162e, D5Buc30e, D6Ertd47e, D8Ertd620e, Dbp, Dcst2, Defa22, Dgkq, Dhx37, Dnaaf19,
Drc12, Drc2, E430014B02Rik, Ephx1, Eps8l3, Ercc6, Etv2, Fam131c, Fam170b, Fam186a, Fam187b, Fam236e, Fanci, Fhad1, Frmpd2, Fstl3, Galk1, Gan, Gemin7, Gh, Gli1, Gm10010, Gm13446, Gm20083, GM20249,
Gm2090, Gm3402, Gm3458, GM3620, Gm8154, Gm9, Gm9958, Gp9, Gpr39, Grifin, Grk1, Gstm2, H2-M9, Haus5, Hba-a2, Hbb-b1, Hcn1, Hormad2, Hrc, Icam4, Ifi44, Ifnb1, Igfbp1, Iqgap2, Isg20,
Kcns1, Rbp2, Kif6, Klhl10, Klhl40, Klk1b5, Kpna7, Krabd5, Krtdap, Lgals3bp, Lgi4, Lhpp, Lman1l, LOC102633824, Map1b, Mapk1, Mapk7, Mdga1, Mid1, Mmgt2, Mnmip1, Mob3a, Msmb, Muc2, Mustn1,
Naglu, Nat8, Nkx6-1, Nlrp12, Nme6, Nme8, Nr1d1, Nrg3, Ntf3, Oas1h, Odad4, P2rx5, P2ry1, Pabpn1l, Pcid2, Pde1a, Pgap2, Phlda2, Pik3r5, Plcb2, Plk5, Pmch, Poli, Pom121l12, Pomc,
Prg4, Prkag2os1, Prr15l, Prr30, Prrx2, Pstpip1, Ptx4, R74862, Rab20, Rgs13, Rhox6, Rhpn1, Rnase1, Rps4l, Rxfp1, S100a8, S100a9, Samd12, Sbsn, Scnn1g, Sec24b, Serpina1a, Serpina3g, Sh3bp2, Sh3gl2,
Shank1, Shroom1, SIGLEC5, Slamf9, Slc1a7, Slc29a1, Slc2a12, Slc38a12, Slc44a3, Slc47a1, Slfn5os, Slitrk3, Smad3, Smad6, Sobp, Sox18, Spata2l, Spmip4, Svs3a, Synm, Tatdn2, Tcp10a, Tekt1, Tekt2, Tekt5,
Tescl, Tfe3, Thbs4, Tjp3, Tmc5, Tnnc2, Trbv1, Trim13, Trim31, Trim54, Ttc23, Ttr, Ube2t, Ucn, Ucn3, Upk3a, Vwa2, Wdr25, Xylt2, Zfp146, Zfp456, Zfp626, Zmynd10, Zmynd15, Zng1,
Zswim1

Down-regulated or lower (324):
Tnc, Slc25a31, Pcdhb3, Vax2, Brip1os, Serpinb9d, Nr1i2, Lipo1, Abi3bp, Atp8b1, Cebpa, Slc52a3, Fkbpl, Mir1949, Fmn1, Arc, LOC100504898, BB086117, Fndc3c1, Hypk, Hsd11b1, Rab32, Neu2, Apoc4, 6330405D24Rik,
GM20215, BC001981, Fosl2, B130055M24Rik, Dusp4, Fli1, Oasl1, Nol10, Ephx3, 9330184L24Rik, Or6e1, Gprc5a, Mphosph10, Zfp658, Shcbp1, Spib, Csf2rb2, Garin4, Stbd1, Manba, Spock3, Zfp605, Map10, Fgf18, 4932439E07Rik,
Ehbp1l1, Npas4, C79657, Prorsd1, Zfp51, Myrf, D130051D11Rik, C330006P03Rik, 1600029I14Rik, Pde10a, GM20253, Dubr, Vstm4, Slc2a4rg-ps, AU019559, Rps13, D9Ertd256e, Slc35d3, Ap1s3, Ccdc42os, 9630009C16, Rgs9, Six3os1, Irf2, Snord104,
Egr1, Ezh2, Gm15535, Ier5, Tmem181a, Gm2136, AI314604, Gm13238, Derl3, Cdr1os, Gpr149, Pigg, Iqank1, 4933432I09Rik, Arrdc3, Fyb1, C85445, Shc4, Fgd5, Gm7008, Gm5879, Reg1, 2610027H17Rik, 2010003K10Rik, Muc5ac,
AA407881, Tpbg, Cela1, Lipc, Nmb, Snord89, BC016579, Lhx8, Chdh, Gm14326, LOC102639841, Drd2, 3110009E18Rik, Efhc2, Ptprv, Sgpp2, Dusp1, Pkdcc, Sinhcaf, Gm3892, C79242, Pvalb, Fam228a, 3110001I22RIK, Celf3,
Gm7854, Grin2a, Hsf2, Plekhh1, Onecut2, D230019N24Rik, C230085N15Rik, Mab21l4, Dppa5a, Sv2c, Sertad4, Slc5a7, Wfdc17, LOC100505062, Elovl2, LOC102639375, Cplane2, Ppp1r14a, Ninl, Hcls1, Rhbg, AI844685, Slc26a11, Zfp931, Hoxa10,
9930024M15Rik, LOC102640985, Gm5891, Mex3d, Snord47, 9030420N05Rik, Kdm1b, Pura, Ido1, Dusp6, Spx, Serpina9, Fnip2, Irx2, Dennd5b, Triml1, 2010315B03Rik, Isl1, H2-M3, 5830428M24Rik, AW495222, F13a1, Tmem126b, Akr1c14, Ahrr,
A430061O12Rik, D4Ertd199e, AI503301, Gm19710, Ptgs2, Leng1, 4930434J08Rik, Kcnj13, Tstd1, D10Ertd709e, Gpr6, Diaph3, Septin1, Gars1, C130034I24Rik, D930050J11, Erbin, Gprin2, Gng11, 2900011G08Rik, Hoxb6, 4732490B19Rik, Oas1a, LOC100045292, B230219N05Rik,
Inf2, A330023F24Rik, Gm6297, Zbtb40, Prdm16os, AU044157, Tmem178, Hfe, Rnf125, Sgk1, Rell1, Arpc2, Iqck, Icam2, Gm10501, Tgtp1, Hoxc13, Atg4a, 5930436O19Rik, Zfyve16, 5830427D02RIK, Aldh1l2, D9Wsu74e, Zfp141, 5830408B19Rik,
Shb, Rnf152, Apln, 1700091H14Rik, 5830469G19Rik, Gm19439, Cckar, Zic1, Kcnt2, Col11a1, Nanog, Astx5, Dennd4c, Far2, 7420700N18Rik, Cry1, Serinc5, 4930465M20Rik, E330020D12Rik, Fam90a1b, Pth2, Cldn11, 2210418O10Rik, Il33, Gm5602,
AU018740, Ddx4, 4930502M04Rik, Gfra3, AA386476, Fos, Khdc3, Smc2os, Pdcd5-ps, Sgcd, D130023J23RIK, GM19586, Gm5141, Crh, Xlr4b, 2610028L16Rik, Gpr88, Sycp3, 9030622O22Rik, Or4c3, Spdye4a, H2-T7, Gm10401, 3110080O07Rik, Egfl6,
Hspa8, C77798, Dmrta2, Gm13629, AA408650, 9330112F22Rik, D1Ertd646e, 5730521K06Rik, Zeb1os1, 5930409G06Rik, Egr2, H6pd, Frs3os, Filip1l, Sh3rf2, Slc10a4-ps, Gm8273, 9530020I12Rik, Cnksr3, Scube3, Garre1, 2610027F03Rik, Apoc1, 6530411M01Rik, Adamts20,
Pm20d2, Gm4415, 9130024F11Rik, Tasor, Apol8, Stk32a, Mex3c, AA409368, Syndig1l, H2-T13, Scn4b, Gm2590, Cryab, B430316J06Rik, Gvin1, 2900064B18Rik, Veph1, BC022960, Trappc13, C030048H21Rik, Pgap1, Arg2, 4930595D18Rik, Wfs1

Gene set: Wolfram syndrome UMLS CUI-C0043207 mouse GSE15293 sample 694
Study: GSE15293
